Set: Src overexpression mouse GSE15161 sample 2015
Species: Mus musculus
Database: Enrichr library Gene Perturbations from GEO
Study: GSE15161
Set type: genes differentially expressed after knockdown, knockout, mutation or overexpression of the named gene
Resource: http://www.ncbi.nlm.nih.gov/geo/

Up-regulated or higher (343):
Snhg6, Slc16a1, Abcc4, Mmp10, Arpc1b, P4ha2, Prdx2, BC052688, Stc1, Cyth2, Thy1, Galk1, Pdpn, Ndrg1, Rbpj, Grn, Itga6, Csnk1g3, Sgk1, Nfkbiz, Plaur, Rbms1, Jun, Rasa1, Tgfbi,
Eps8, Prkg2, Hmox1, Fosl1, Tubb2b, Dusp5, Tiparp, Rsbn1, Ifi204, Lgmn, Acat2, Fth1, Akr1b8, Tpi1, Gap43, Pmaip1, Il33, Slc16a3, Tmem45a, Snx9, Tomm6, Hpf1, Phlda1, Med10, Thbd,
Mmp3, Niban2, Rplp2, Nhp2, Manf, Ifitm2, Hmga2, Carhsp1, Scd2, Pcna, Cp, Ly6e, Plin2, Uchl3, Map1lc3b, Pvr, Emb, Cox5a, Ell2, Calm1, Serpinb6e, Sh3pxd2b, Ier3, Ppp1r18, Cdk4,
Bok, H2az1, Tnfrsf12a, Lce1i, Cd53, Pla2g4a, Amdhd2, Pfkl, Glrx, Cacybp, Mt2, Mxra8, St3gal4, Mxi1, Cd164, Bhlhe40, Vegfa, Ifi211, Slc25a1, Cystm1, Ptgs2, Ctxn1, Cic, Timp1, Atp6v1f,
Nt5dc3, Atp5mk, Hk2, Eef1b2, Stom, Acot10, Sat1, 1200015M12Rik, Ccbe1, Ereg, Cstb, Gsto1, Sprr2h, Gapdh, Qdpr, Gzme, Ly6c1, Ubald2, Atp6v1c1, Rnf19b, Mmd, Park7, Ramp3, Gprc5a, Rnf11,
Ndufa1, Lamp2, Cxcl5, Ctsa, Mapk6, 3000002C10Rik, Smim3, Cyc1, Ctsb, Procr, Csgalnact1, Aldoa, Pkm, Tes, Mt1, Tomm20, Casp6, Il13ra1, Laptm4b, Rgs16, Akr1c18, Pakap, Pgd, Junb, Rab31,
Pak3, Serpinb6a, E430024C06RIK, Glmp, Pkig, Steap2, AU020206, Ptgs1, Egln3, Mcpt8, Cxcl1, Fst, Cndp2, Rassf1, Tbca, Aldh2, Cebpd, Hspa5, Ifitm3, Tfrc, Eef1e1, Pgam1, Lbh, Crabp1, Cct7,
Areg, Acsl4, Hbegf, Rhoq, Lclat1, Gm9790, Anxa5, Ifrd1, Atp6v0c, Ranbp1, Dazap2, Has2, Ptges, Gzmd, Antxr2, Atp6ap2, Ankrd1, Il1rl1, Plpp3, Hmga1b, Prdx5, Bsg, Ppid, Gtf2e2, Ddx41,
Golga7, Pgk1, Hif1a, Eif2b2, Rps9, Tgfbr3, Mex3d, Bnip3, Ifi202b, Arhgdib, Sap30, Sema7a, Rap1b, Ccng2, Atp5mj, Soat1, Rab11fip5, Stmn1, Il4ra, Nabp1, Ezr, Adamts4, Otud4, Nudt4, Pfdn1,
Ldha, Cdkn1a, Prl2c2, Sox4, Ak2, Gm10268, Jpt1, Hk1, Cebpb, Fez1, Ptgr1, Ndufv3, Gja1, Npc2, Cox7a2, Gpi1, Get3, Jak2, Lcn2, Samd4b, Paics, Oaf, Fdps, Socs3, Epcam,
Cep170, Socs6, Marcksl1, Map2k1, B2m, Fau, Fam162a, Ndufa7, Grem1, Odc1, Arpc3, Socs5, Ecm1, Arl4c, Ampd2, Plekho2, Gpc1, Plod2, Cox8a, D030056L22Rik, Akr1b1, Tgif1, Serpinb2, Slc2a1, Ctsd,
Rars1, Dbi, Dcn, Rbpms2, Ubb-ps, Ugdh, Gabarap, Abcc1, Psap, Slc30a4, Vat1, Bnip3l, Mmp13, Atp6v0b, Eno1b, Cd44, Litaf, Steap1, Senp3, Tmem256, Lce1h, Acot9, Ptpn12, Wdr45b, Higd2a,
Rps13, Ddit4, Efhd2, C1qbp, Polr2g, Clic1, Spp1, Gm10335, Il6, Atp6v1g1, Hgs, 3930401B19Rik, Psmd8, Dusp6, Rpl11, Igf2bp2, Ly6a, Saa3, Errfi1, Sdc1, Psmd14, Cmtm3, Cycs, Flot2, Rsl1d1,
Cpxm1, Tpbg, Gm7334, Tnc, Pros1, Akirin1, Tubb6, Tle5, Psma7, Grina, Btg1, Ap3s1, Ctsl, Rpl28, Ifit3, Upp1, Pdk1, Hsp90b1

Down-regulated or lower (257):
Postn, Rrm1, Lox, Kdelr1, Pdgfrb, Rpl22l1, Emc2, Loxl1, Col4a5, Col11a1, Adamts5, Oat, Smoc2, Pdlim1, Rcn3, Ccn2, Capn2, Rhob, Gjb2, Anxa1, Prnp, Tuba1a, Tpm4, Tgfb3, Rdx,
Srsf5, Fkbp9, Zfp469, Cdc20, Ccnd2, S100a11, Mki67, Col6a2, Flna, Col5a2, Msrb3, Tpm2, Smad6, Ptn, Maged1, Tuba1b, Serpinf1, Col4a2, Kpna2, Myl6, Col1a2, Ptx3, P3h4, Erdr1x, Vcl,
Pcdh19, Pgrmc1, Anxa3, Egr1, Psph, Tagln, Mdfic, Rexo2, Vcp, Ptms, Gask1b, Cst3, Sfrp2, H2ac23, Plk2, Ccn4, Aspn, Timp2, Aldh1l2, Dusp1, Fat1, Cyp1b1, Hs6st2, Mcam, Timp3,
Vgll3, Rspo2, Col3a1, Irs1, Hspa1b, Morf4l1-ps1, Nedd4, Oaz1, Sdc2, Arl5a, Arl2bp, Arl6ip5, Rnd3, Col1a1, Csf1, Cyb5r3, Cnn1, Ilk, P4hb, Nrep, Klf4, GM3601, Dad1, Pcolce, Tmbim1,
Pcolce2, Cd109, Psat1, Cyb5r1, Ltbp2, Pdia5, Ddah1, Myh9, Igfbp7, Spry1, Cald1, Tubb5, Rpl4, Tdg, Dpysl3, Il1rn, Irx3, Galnt18, Lxn, Tmem119, Plpp1, Id3, Acta2, Prrx2, Cpe,
Fbn1, Cdc42ep3, Srm, Ahnak, Slc3a2, Cnn2, Sertad4, Fstl1, Fabp5, Sap18b, Rhoj, S100a6, Kdelr2, Mmp2, Itm2a, Ccna2, F2r, Fbln5, Dap, Bgn, Ap2m1, Csrp1, Fam114a1, Septin11, Itgb5,
Sparc, Lgalsl, Tpm1, Phlda3, App, S100a4, Ccn1, Gm4076, Ddb1, Efemp2, Dlk1, GM19558, Amotl2, Cav1, Txndc5, Vkorc1, Dstn, H2ax, Slc29a1, Ckap4, Rbbp7, Eif3e, Crtap, Man2a1, Lars1,
Snx7, Tgfb1i1, Phldb2, Hacd4, Pmepa1, Ube2c, Rsu1, Col8a1, Col12a1, Cks2, Ccdc80, Pycr1, Nars1, Polr2l, Csrp2, Birc5, Gm5526, Slc25a4, Gsn, Cthrc1, Myo1c, Gars1, Actn1, Thbs1, Asns,
Slc7a5, Uqcrc1, Crim1, Col6a3, Nfix, Nptn, Col5a1, H1f0, Cnn3, Gadd45g, Calu, Mgp, Fez2, Zmpste24, Myl9, Nuak1, Ccn5, Actg1, Pdgfrl, Col4a1, Dkk3, Ajuba, Ogn, Fkbp10, Cxcl12,
Ppib, LHFP, Cd34, Fscn1, Actg2, Col6a1, Cavin2, Fam98a, Rpa1, Gjb3, Ppic, Gpr176, Prss23, Parva, Tspan4, Serpine1, Serpinh1, Tnmd, Sec31a, Ero1a, Slc39a7, Emp3, Fhl1, Crlf1, Unc5b,
Atf5, Me1, Mfge8, Marcks, Laptm4a, Thbs2, Gm6402
